Organism: Homo sapiens
Source: Enrichr library LINCS L1000 Chem Pert
Set type: genes differentially expressed after treatment with a drug or compound
Resource: https://clue.io/

Up-regulated or higher (60):
ABCB6, ABCC3, ADCY9, AGXT, ANK1, ARAP2, ASTE1, AVP, B3GALT1, BNC2, C2orf68, C5, CAPN10, CASC3, CASKIN2, CCKBR, CCT8L2, CCZ1, CD7, CD93, CEP135, CHD3, CYFIP1, DSP, ECD,
EIF4G3, ELK4, EP300, ERGIC3, ESR1, FLII, FRS2, GABBR2, GFI1, GPER1, HEBP1, HFE, HLF, HLTF, IGHM, KCND3, LOC100170939, LOXL1, LYRM1, METTL4, NOC2L, PKP3, PMAIP1, POLD4, PRAMEF11,
PRAMEF12, PTK2B, PTMA, RPAP1, SASH3, SHB, TFDP1, TRIM13, XK, ZNF287

Down-regulated or lower (48):
- ABCA5 (ATP binding cassette subfamily A member 5)
- ABCA6 (ATP binding cassette subfamily A member 6)
- ACO2 (aconitase 2)
- ALDH18A1 (aldehyde dehydrogenase 18 family member A1)
- ALDOB (aldolase, fructose-bisphosphate B)
- ANKRA2 (ankyrin repeat family A member 2)
- AOX1 (aldehyde oxidase 1)
- API5 (apoptosis inhibitor 5)
- APMAP (adipocyte plasma membrane associated protein)
- AQP1 (aquaporin 1 (Colton blood group))
- ARHGAP28 (Rho GTPase activating protein 28)
- ARID5B (AT-rich interaction domain 5B)
- ASMT (acetylserotonin O-methyltransferase)
- ATXN10 (ataxin 10)
- BLTP2 (bridge-like lipid transfer protein family member 2)
- C2 (complement C2)
- CDC14B (cell division cycle 14B)
- CLDN7 (claudin 7)
- COPS8 (COP9 signalosome subunit 8)
- CPOX (coproporphyrinogen oxidase)
- CTRB2 (chymotrypsinogen B2)
- CYP2A7 (cytochrome P450 family 2 subfamily A member 7)
- DPT (dermatopontin)
- EML3 (EMAP like 3)
- ENPP1 (ectonucleotide pyrophosphatase/phosphodiesterase 1)
- FGA (fibrinogen alpha chain)
- FZR1 (fizzy and cell division cycle 20 related 1)
- GABRE (gamma-aminobutyric acid type A receptor subunit epsilon)
- GM2A (ganglioside GM2 activator)
- H4C4 (H4 clustered histone 4)
- HLA-DRA (major histocompatibility complex, class II, DR alpha)
- IL6ST (interleukin 6 cytokine family signal transducer)
- KNG1 (kininogen 1)
- LPGAT1 (lysophosphatidylglycerol acyltransferase 1)
- MRPL19 (mitochondrial ribosomal protein L19)
- NPAS2 (neuronal PAS domain protein 2)
- NPM1 (nucleophosmin 1)
- OGDH (oxoglutarate dehydrogenase)
- PAIP1 (poly(A) binding protein interacting protein 1)
- PRSS23 (serine protease 23)
- RAI14 (retinoic acid induced 14)
- ST6GAL1 (ST6 beta-galactoside alpha-2,6-sialyltransferase 1)
- SYK (spleen associated tyrosine kinase)
- TMEM161A (transmembrane protein 161A)
- TMEM230 (transmembrane protein 230)
- TNIP1 (TNFAIP3 interacting protein 1)
- TSKU (tsukushi, small leucine rich proteoglycan)
- UCP3 (uncoupling protein 3)

Set: CPC014 HA1E 6H-BRD-U73238814-10.0
